# KMT5A

Organism: Homo sapiens
Source: CM4AI KOLF21J CRISPRi Gene Perturbation Atlas, Harmonizome

Up-regulated genes (259):
ABCA9 ABCB5 ABI3 ABL2 ABRA ACBD4 ACCS ADAM32 ADAMTSL2 ADGRD1 ADRA1A AGT AIF1 AIF1L AKAP14 AKAP6 ALDH8A1 ALK ALOX15 ALPK2 ALS2CL AMTN ANKDD1B ANKRD13D ANO7
APBB3 ARRDC4 ASCL5 ASH1L ATP13A5 BBS12 BCL2L14 C19orf73 C22orf15 C2CD4C C6orf163 CARD18 CCDC110 CCDC121 CCDC194 CCDC24 CCDC85A CCER2 CCL5 CCNI2 CD248 CDC42EP5 CDH15 CDK13 CDK15
CDKN2D CEACAM19 CEP19 CFAP47 CH25H CHD3 CHRNG CLCN1 CLDN19 CNTNAP3C COL6A3 COX7A1 CTSS CTU1 CTXND1 CYP1B1 DAB2 DCLRE1B DENND2D DNAAF1 DNAAF10 DNAH2 DNAI7 DND1 DYNLT3
EBF3 ECM1 EIF2S3B ELFN1 ELL3 ENPP4 ERAS FAM194C FAM43A FBLN5 FBP1 FBXL15 FBXO39 FDXACB1 FGFR3 FHIP2B FNDC1 FOXP2 GLYCTK GPR155 GPR68 GRM2 GSTCD GUK1 H2BC17
H3C14 HARBI1 HBQ1 HBZ HSF2BP IL18 IMPG1 INSM1 IQCJ IQSEC3 IZUMO1 JSRP1 KCNAB3 KCNK7 KCNMB1 KLHL1 KLK6 KLRF1 KRT17 LAMB4 LEMD1 LETM1 LRP10 LRRIQ3 MAEA
MAPK11 MARCHF11 MMP11 MMP3 MNT MOCS3 MTHFSD MYH15 MYO1H NAGPA NDST3 NECTIN4 NEMP2 NHLH2 NKX3-1 NLRC3 NLRP6 NME5 NR1D1 NR5A1 NRSN2 NUB1 NUTM2E ODAPH OR2A5
ORAI3 OSBPL7 P2RX7 PACRG PCDH19 PCDH8 PDLIM3 PDZK1 PECR PGBD4 PIDD1 PITRM1 PKM PLA2G4A PLAAT4 PLAAT5 PLD1 PLD5 PLEKHF2 PMP22 PNKD POFUT4 PRADC1 PRDM16 PRR15
PSMC1 PYROXD2 PYY RAB6C RAMACL RASSF6 RBM11 RBP1 RDH12 RGPD6 RSPH10B2 RSU1 RTP1 S100A2 SAXO4 SEC24D SERPINE3 SH2B2 SHISA8 SLC10A4 SLC15A3 SLC34A3 SLC37A2 SLC45A3 SLC46A1
SLC4A3 SLCO1B1 SLITRK3 SMIM41 SMOC1 SMYD2 SPAG4 SPEF1 STARD6 STOML3 SULT6B1 SYT10 TAFA3 TBKBP1 TBX6 TCIRG1 TFCP2L1 TIGIT TMEM154 TMEM25 TMEM47 TMPRSS5 TNFAIP8 TNNI3K TOMM20L
TOP2A TRIM35 TRPC7 TRPV6 TTC31 UBALD2 UBE4A UPK1B UPK3BL2 USP34 UST UTP25 VASH1 VPREB3 VWA3A WAPL WDTC1 XKR5 YTHDF2 ZBTB32 ZFP69B ZGLP1 ZNF124 ZNF25 ZNF446
ZNF492 ZNF554 ZNF555 ZNF563 ZNF70 ZNF804A ZNF81 ZNF99 ZSWIM9
